LJP006 HA1E 24H-QL-X-138-0.37
Homo sapiens, Enrichr library LINCS L1000 Chem Pert

Set type: genes differentially expressed after treatment with a drug or compound
Resource: https://clue.io/

Up-regulated or higher (43):
- C6orf62 (chromosome 6 open reading frame 62)
- TCIM (transcriptional and immune response regulator)
- CDKN1A (cyclin dependent kinase inhibitor 1A)
- EDN1 (endothelin 1)
- PDLIM5 (PDZ and LIM domain 5)
- HDAC6 (histone deacetylase 6)
- ATP9A (ATPase phospholipid transporting 9A)
- TCTA (T cell leukemia translocation altered)
- FNBP1L (formin binding protein 1 like)
- GBP1 (guanylate binding protein 1)
- CDK5RAP3 (CDK5 regulatory subunit associated protein 3)
- PROM1 (prominin 1)
- CRIM1 (cysteine rich transmembrane BMP regulator 1)
- TRIM2 (tripartite motif containing 2)
- MICALL1 (MICAL like 1)
- PALLD (palladin, cytoskeletal associated protein)
- SQOR (sulfide quinone oxidoreductase)
- ACTG2 (actin gamma 2, smooth muscle)
- CHI3L1 (chitinase 3 like 1)
- NFATC3 (nuclear factor of activated T cells 3)
- CD55 (CD55 molecule (Cromer blood group))
- DKK1 (dickkopf Wnt signaling pathway inhibitor 1)
- GDI1 (GDP dissociation inhibitor 1)
- ECM1 (extracellular matrix protein 1)
- SULF1 (sulfatase 1)
- CASP10 (caspase 10)
- TMSB15A (thymosin beta 15A)
- EFEMP1 (EGF-like fibulin extracellular matrix protein 1)
- POSTN (periostin)
- FEZ1 (fasciculation and elongation protein zeta 1)
- ANK3 (ankyrin 3)
- CXCL11 (C-X-C motif chemokine ligand 11)
- XIST (X inactive specific transcript)
- MAGEA3 (MAGE family member A3)
- HOPX (HOP homeobox)
- MN1 (MN1 proto-oncogene, transcriptional regulator)
- GABRP (gamma-aminobutyric acid type A receptor subunit pi)
- ANKRD36B (ankyrin repeat domain 36B)
- CNPY3 (canopy FGF signaling regulator 3)
- SLC25A6 (solute carrier family 25 member 6)
- IRS2 (insulin receptor substrate 2)
- PDE4B (phosphodiesterase 4B)
- ACTA2 (actin alpha 2, smooth muscle)

Down-regulated or lower (60):
ABCC4 ADGRG1 ADM ADRB2 AKR1C3 ARG2 ASNS BNIP3 C3 CD24 CFH CLU CTSZ CYC1 CYCS DDIT4 DDX21 DHCR24 DHRS2 EEF1D FAM162A FCER1A GARS1 GPI HILPDA
HK2 HP KCNJ15 KRT13 KRT7 NEFH NOLC1 P4HA2 PCDH9 PCOLCE2 PDGFRL PGAM1 PGK1 PGM1 PLOD2 PUF60 RDH11 ROBO1 S100A2 SATB1 SCARB1 SCD SCGB2A1 SERPINE2 SLC39A14
SLC52A2 SORD SPAG4 TARS1 TFRC TXN UCHL3 VEGFA YARS1 ZNF395
